Silenced gene: IDO1
Species: Homo sapiens
Database: CM4AI KOLF21J CRISPRi Gene Perturbation Atlas, Harmonizome

Up-regulated genes (195):
LDHC ZNF852 MYLK2 CYP17A1 CA6 EFCAB9 TSHZ1 ZPLD1 SMIM31 DDI1 PRDM12 LILRB3 ZSCAN2 CHCT1 TPPP3 ZSWIM9 SHOX2 HTR1E ADAM18 SPG11 FETUB NANOS3 ANKS1A PHOX2A GBP2
CCR9 POF1B SLC26A9 LRRC43 PNMA6A RFX6 TM4SF1 SASH1 HLX H4C14 LURAP1L DCAF17 GTF2A1L EPHA7 MFAP5 RSPO3 TREH TACR2 MEOX1 SLC6A13 CEACAM16 GRAPL NMUR2 H3-5 ZFR2
SLC23A3 SLC5A9 VIL1 OR2T12 C2CD4A VWA3B OR10A6 CX3CR1 LYVE1 FKBP6 SIX3 LBHD1 NFILZ ZGLP1 MPV17L2 CLIC3 S1PR1 GK3 INHBA CHRND PITX3 CPNE8 GAD1 ITGBL1 ARHGAP20
UBE4A SAA2 CREBL2 IL40 MUC1 FNDC9 NXNL1 LRTM3 LY96 NPIPA8 TNFRSF19 FCAR PALMD NLRP14 LRIT1 VWF RGS9BP ADAMTS3 MGME1 LVRN TRPC5OS PARVG OR56B2 OR1L6 URAD
NUTM2F TMEM132C PATE2 ESF1 CRIP1 CRYGA RGPD4 CAPSL MTMR11 ZNF556 TUBA3E CERKL COPG1 IFT54 CLCNKA IFNL4 PCDHGA10 GOLGA8O VSIG10L2 ZAR1 AANAT SERPINB2 APLNR RGS4 CCNA1
ZAP70 FGF21 SLC25A52 VWA7 PEAR1 CLDN16 HYOU1 GOLGA6B PRPF38A ZC3H11C CCNP ANGPTL6 ARGLU1 CCDC158 PSD2 HCRTR1 GNG13 SMYD1 ISLR2 TEX101 CYP4A22 OR2A25 CRX NHLRC4 SPTA1
TEAD2 SYNGR4 ZCCHC12 NR4A2 AQP6 SIX2 FAM120B PRAP1 TMEM86A ABCC5 PIWIL1 CSRNP1 CLCN2 ALDOB SLC25A42 APOBEC3A WNT2 LPA FPR1 CYP3A4 TENT5D REN ASTL CTSW SERPINB8
NAIP HCRT DLK2 RFX4 ARL14EPL HMOX1 TMPRSS13 TMEM236 MAG MCPH1 CHRNB2 IL1B RET CCDC62 BOLA2 CRISP3 FGF10 FAM9C ABCG5 SRD5A2
